atorvastatin DB01076 human GSE11393 sample 3401
Homo sapiens, Enrichr library Drug Perturbations from GEO

Study: GSE11393
Set type: genes differentially expressed after treatment with a drug or compound
Resource: http://www.ncbi.nlm.nih.gov/geo/

Up-regulated or higher (311):
ABCB4, ACVR2A, ADA, ADAMDEC1, ADIPOR1, ADO, AHSP, AK4, AKR1C2, ALAS2, ALCAM, ALOX12, AMFR, ANOS1, APOBEC3B, ARHGEF10L, ARMCX2, ASGR1, ASGR2, ATP10D, ATP1B1, ATP2C1, ATP8B4, BCAT1, BCL2L1,
BCL2L2, BLNK, BTG3, C1QB, C3, CALCRL, CAMSAP2, CAMTA2, CASP1, CASP5, CCL20, CCL22, CCL23, CCR2, CD226, CD72, CD80, CENPS, CEP15, CHGB, CHMP6, CHPT1, CLASRP, CLC, CLEC11A,
CLIC2, CLIC4, CLIP2, COPG1, CPA3, CST6, CTNND1, CTSH, CTSK, CXCL1, CXCL10, CXCL5, CYB5R1, CYFIP1, CYP11A1, CYP1A1, CYP2W1, CYP51A1, DAPK1, DCTN5, DEAF1, DHRS3, DHRS7B, DMTN, DOCK4,
DPYSL3, DRC9, DSP, DYNC1I2, EBI3, EPB42, ERMP1, ERO1B, ETHE1, ETNK1, EVA1B, EYA3, FABP3, FABP5, FADS3, FAM110B, FAN1, FBP1, FCGR1BP, FCGR1CP, FCGR2B, FDFT1, FN1, FOS, FPR3,
FUCA1, FXYD7, GALE, GALNT7, GLO1, GLRX5, GMPR, GNA12, GPR35, GREM1, GRINA, GSAP, GSDME, GSR, GSTM3, GTPBP2, GUCY1B1, HBD, HBG2, HBQ1, HDAC5, HDC, HEBP1, HEY1, HIP1,
HLA-DPB1, HLA-DQA1, HLA-DQB1, HLX, HOMER2, HOXB2, HSD17B4, HTRA1, IDO1, IFI27, IFI44, IFI44L, IFI6, IFT57, IL15, IL15RA, IL19, IL3RA, IL4, IL6, INPP5F, ISG15, KLF11, KMO, KRT1,
KRT16, KYNU, LAIR2, LAMP3, LGALS2, LGMN, LHFPL2, LILRA3, LILRB4, LOC100133583, LOC100507397, LPL, LRRC42, MARCHF8, MARCO, MEF2A, MERTK, MGAT4B, MIR124-1HG, MMP10, MREG, MRPL12, MRPL42, MRPL58, MSC,
MSMO1, MTHFSD, MYL9, NECTIN2, NEMP1, NETO2, NFE2L3, NR2C2, NRG1, NTRK1, NXT2, OLFM4, OPN3, OSM, P2RY6, PALLD, PALM2AKAP2, PBX3, PDE4DIP, PDE6D, PDGFA, PDGFB, PDGFC, PDZK1IP1, PEA15,
PGLYRP1, PID1, PKD2, PLA2G7, POLI, POLL, PPIB, PPP1R17, PPP3R1, PRG2, PROCR, PSMA6, PSTPIP2, PTGER2, QSOX1, RAB13, RAB32, RASA1, RBM17, RCOR3, RDX, RGS16, RIGI, RIN2, RLN1,
RNASE4, RNFT1, RPS6KC1, RSAD2, SASH1, SAV1, SCCPDH, SCG5, SCO2, SDC2, SDC4, SELENBP1, SEMA3C, SEMA6B, SEPTIN10, SERPINE2, SERPINF1, SERPING1, SERTAD3, SGPL1, SGPP1, SHTN1, SLAMF1, SLC11A2, SLC16A5,
SLC2A6, SLC4A1, SLC4A2, SLX1A, SMCO4, SMG9, SMPDL3A, SNCA, SNF8, SPIB, SPINK1, SPP1, SPRY1, SQLE, SQOR, SRD5A1, STAB1, STAP1, STT3A, STXBP2, STYXL1, SYNGR3, TBC1D12, TBC1D2, TBC1D9,
TCEAL9, TCF4, TCIRG1, TDRD7, TESC, TEX12, TFEC, TFPI, TFPI2, THBS1, TJP2, TNF, TNFAIP8, TNS3, TPRA1, TPSB2, TRIM36, TRIP10, TRMT61B, TXN, UBE2M, UBXN6, UGDH, USP9Y, UXS1,
VNN1, WDR41, WNT5A, XK, XYLT1, YRDC, YWHAH, ZDHHC13, ZDHHC4, ZNF532, ZSCAN5A

Down-regulated or lower (289):
ABCG1 ABHD2 ACADM ACP3 ACTBP9 ADAT1 ADGRE3 AGAP1 ALPL AMBN AMPD2 ANKRD36B ANP32A APOBEC3F APOD ARC ARG1 ARHGAP25 ASAP1-IT1 ATG16L1 ATG2A ATP2A1 ATP2B4 AUTS2 BBX
BCR BTNL8 C4BPA C5AR1 CA4 CAT CCL7 CCND2 CCNT1 CCR1 CD247 CD300A CD3G CEACAM6 CENPU CERT1 CHD1 CHI3L1 CHST12 CHSY1 CKAP4 CLEC2B COX20 CPPED1 CREM
CRIPT CRTAM CSF3R CST7 CTSS CTSW CXCR1 CXCR2 CYAT1 CYP4F3 DCAF11 DDX24 DEFA4 DEFB4A DGLUCY DHX9 DTX4 DUSP5 E2F6 EIF2S3 EPHA4 ERAP2 EZR F8 FAM169A
FAM53B FAM8A1 FAS FASLG FCGR3A FCGR3B FFAR2 FGF9 FGFR1 FGL2 FKBP5 FRAT2 FSTL3 FYB1 GCA GLUL GNG10 GPR15 GPR18 GPRC5A GRAP GTPBP8 GUSBP3 GVINP1 GZMA
GZMB GZMH GZMK GZMM H3C8 HCAR3 HEG1 HIPK1 HSPA6 HSPA8 ICAM4 IFI16 IFITM1 IFITM2 IFRD1 IGF2R IGHV4-59 IGLC7 IGLL3P IGLV1-44 IGLV2-11 IKZF1 IL12RB2 IL18RAP IL1R2
IL2RB IL32 IL6R JCHAIN JMJD1C KAT6A KCTD20 KIR2DL2 KIR2DL3 KIR2DS5 KIR3DS1 KLRB1 KLRC3 KLRD1 KLRF1 KRT23 LAX1 LIMK2 LITAF LOC100127972 LOC100420758 LOC100509764 LOC283683 LPCAT1 LRRFIP1
LTB MANSC1 MAP1LC3C MBOAT7 MED1 MGAM MKNK2 MLC1 MME MMP1 MNDA MT1E MYBL1 MYLIP NAA15 NAMPT NBPF20 NCKAP1L NDE1 NEAT1 NEO1 NFAT5 NIP7 NR1D2 NRIP1
NRIP3 NUAK2 OLFML3 OR1D2 P2RY13 PAPSS2 PELI1 PF4V1 PHACTR1 PI3 PIK3CG PIK3IP1 PIK3R1 PIM2 PLAU PLGLA PLGLB1 PLXNC1 POLE3 PPIG PPP1CB PPY PRELID3A PRF1 PRR11
PRR5L PRR7 PSPH PTAFR PTGDS PTPN4 PXN PYHIN1 RAB11FIP1 RAB29 RANBP2 RAP1GAP2 RASA3 RBBP5 RESF1 RHOB RIPOR2 RNASE3 RORA RRM2 RUNX1-IT1 S1PR5 SEC14L1 SECISBP2L SELPLG
SERINC3 SERTAD2 SF1 SH2B2 SH2D2A SIK1 SKI SLA SLC16A7 SLC26A2 SLC2A14 SLC38A1 SMA4 SMC3 SMG1 SPAG1 SPAG9 SPIN1 SPON2 SRSF6 STX3 STXBP3 SYNE2 TACSTD2 TBL1X
TECPR2 TGM3 THBD THUMPD1 TLR4 TLR6 TMBIM4 TMEM176A TMEM176B TNFRSF10B TNFRSF10C TNFRSF17 TNFSF14 TOB2 TPBG TRA2A TRDV3 TREM1 TRIB1 TSC22D3 TTPAL TUBA4A TXNIP USP10 VANGL1
VCPKMT VNN2 VNN3P XPO6 YES1 ZAP70 ZBTB18 ZBTB38 ZDHHC18 ZEB2 ZFP36L1 ZNF331 ZNF665 ZNF91
